Silenced gene: AASDHPPT
Species: Homo sapiens
Database: CM4AI KOLF21J CRISPRi Gene Perturbation Atlas, Harmonizome

Up-regulated genes (259):
FAM178B, PDE4C, SIX1, CD96, MST1, PRDM12, TUBB8, ZNF184, LTB, ATG4A, SULT1A2, MS4A15, SRGAP2C, DENND2D, NEIL1, ZMYND15, CARD6, HSPB2, C2CD4B, PAG1, RASD1, IZUMO1, DBH, STAT6, TNFRSF1B,
TRPM2, GOLGA6L7, PRPF8, KLF2, OR51I2, ZBED3, HMGB4, TUBA8, PNLIPRP2, GTPBP6, DUS4L, PSKH2, HLA-DOB, CFAP73, MEOX2, PRPSAP2, DNAJC4, RDH16, ATP1B2, LPO, OSMR, GJD3, LRRTM1, KRTAP5-10, AMIGO1,
TBP, ZNF703, PLCL1, IPO8, DHFR2, PPP1R3C, GPRIN2, ARHGAP21, IL1A, C7orf57, OR1F1, POU2F1, EHMT2, CD70, PRDM6, EPHA8, OR10AG1, EFEMP2, IL21R, EML1, ADRA2A, UNC93B1, MBOAT4, SULF2, FRMPD2,
ARRDC4, SYCE3, FPR1, KLK4, SULT2B1, KLRK1, CCDC157, TNFAIP3, KCNE1, XKRX, BEST1, DRC3, SLC52A1, GAPDHS, IHO1, RUNDC3A, PNOC, NR1D2, SV2A, BPTF, DMRT2, CHCT1, RORA, DNAAF8, POLA2,
UPK3BL2, SIX2, ZNF471, FOSB, RGPD1, GOLGA6L4, KMO, C17orf113, CLCNKA, DYNC2I1, FAM13C, XPO1, WNT4, TAF9B, LOC114841035, GPR150, LDLRAD2, TCTN2, PTGER1, PRRT1B, SERPINB4, TMEM269, P2RX7, RBP2, SMIM1,
SLITRK4, PKD1L1, CAMK2A, PCDHAC2, HBA2, GDF9, MLANA, C19orf18, NT5C1B, COX11, RNPEPL1, SLC39A5, SLC5A8, ZSWIM8, ZNF138, GBX1, GARIN2, NIM1K, GFY, CCNL1, DND1, ABRACL, PXT1, ZBTB16, COL6A2,
MGP, VXN, PARVG, LY6G6C, UPK3A, FAM169A, CDC20B, RGPD5, KCNJ4, C1orf115, CD2, CSNK2A3, CER1, ASPHD1, IKZF3, NSG2, CCDC195, POTEI, HSD17B13, SFTPD, CCDC159, PHOSPHO1, MSH2, OCM, CFAP97D2,
DAW1, PRG4, ZBTB22, CLRN1, VASH1, APLN, UPK3B, FAM180A, STIM1, SPATA45, MAGEA4, MUC6, C1orf87, PDZD9, INPP1, CCDC183, ZNF99, PLA2G5, IGSF21, SLC31A2, KCNK13, FLRT3, SPINK14, ALOX15B, LANCL3,
SERPINB8, ADCY4, MATCAP2, CNTFR, ARR3, CRX, LLGL1, FAM229A, HGF, OVCH2, RNASE9, UBA1, FIBIN, CATSPERT, TMEM86A, CYSRT1, LOC124906892, DNAJC22, HCK, LOC122539214, DHDH, RFTN2, GALNTL6, IRX3, GDPD3,
WBP2NL, NMUR1, DDC, ITGA11, DLEC1, ABL2, RCSD1, CRIP1, LHCGR, GJA4, ZP3, DDX4, POLR2L, STK32A, AIF1L, GRK7, PLEKHN1, BTNL8, TAF4, FAM222A, EIF4H, CD53, MIDEAS, BTN1A1, EFHB,
TPRX1, HYAL1, PNLIPRP1, CYP2A13, CCNP, ITGB2, CHRNA6, SLC29A4, CHRNB2
